Organism: Homo sapiens
Source: Harmonizome dataset LINCS L1000 CMAP CRISPR Knockout Consensus Signatures
Set type: gene perturbation
Association: gene-gene associations by differential expression of gene A following perturbation of gene B
Measurement: gene expression by L1000 assay

Increased expression (249):
XIC, DNAJA3, NEAT1, MICAL2, TMEM158, SGK1, SEMA3C, CITED2, GREM1, RND3, AMIGO2, BASP1, PLK2, IKBKE, ISG15, ADM, RRS1, LEF1, TFRC, CHAC1, DOCK9, PTGS2, COL1A1, CXCL10, DUSP5,
CXCL9, SPON2, LUM, GBP1, RRAGA, CD55, PERP, PHLDA2, PDZK1IP1, CRISP3, IDO1, SLC38A1, PLXNB2, CEBPB, MAGEA3, MTCL1, CCNA2, SCD5, CXCL11, S100A8, S100A9, IER5, GJA1, KANK1, TUFT1,
HMOX1, TCTA, AZGP1, TBC1D9, GDF15, PIEZO1, MMP9, SLC20A1, SLC6A8, NOTCH2, ASNS, ACADVL, DDX3X, TSC22D1, GOLGA8A, SLC38A2, SERPINE2, CHST2, TFPI2, RANGAP1, SLC1A1, FTH1, QPCT, SMC1A, AHSP,
COL6A3, GPNMB, XAF1, NIBAN1, ARNT2, KRT17, PXDC1, MLPH, SLC7A5, TNIP1, IRS2, CLGN, CDC34, PLXNC1, PLIN2, LONP1, MIR22HG, SPRR2B, PSCA, NBPF10, CEL, CCNG2, PACSIN2, MPRIP, CCL19,
TSPAN4, IPO13, DGKZ, PILRB, TAP1, H1-2, COL15A1, CST1, PMP22, SNAI2, LCN2, SOCS1, HSPH1, SQSTM1, ADRB2, RAD23B, MAP7D1, RHOBTB3, PIK3CD, NOP16, JUP, S100A7, PFKP, RNF6, CYTH1,
NXN, STC1, TGFB1, ATF3, PEA15, MYC, LYPD3, ECM1, HECA, HSPA4, WARS1, RNF187, HBD, PRKACB, MSL1, ITGA3, ACSL1, EPHA2, NAGK, MAP7, GBP2, CD40, PDGFC, DST, GADD45A,
CD36, L1CAM, ADARB1, OSBPL10, TOB1, BIRC3, CES3, BCL2L1, NNMT, PXN, CTSA, CXCL13, GALNT3, DYNLL1, COL7A1, PRAME, CCNL2, MMP11, TNC, LOX, DPM3, HGS, TRIB2, BST2, COL1A2,
MEST, NUAK1, TNFAIP2, PHACTR2, FN1, DCT, MYH9, ALAS2, IFI16, FKBP4, AKAP9, MORC2, JAG1, AQP3, OBSL1, UBA1, HOPX, WSB1, ITK, SKIC2, LY6E, GTPBP2, EXOC7, SLC7A1, NR4A2,
SIK1, JAK1, HSPB8, TAGLN, PTPRM, LGALS2, EIF1AX, ZSWIM8, IRAG2, BRD4, AP3D1, RUNX3, CTSD, KIAA0930, FRY, MGLL, MCOLN1, ARHGEF18, NADK, SNCA, EIF3B, HDAC9, NPEPL1, CLUH, TXNRD1,
MAFB, PNN, CDCP1, EEF1A2, SLC3A2, PLAAT4, ATG101, AKAP17A, WDR45, PPL, PMEL, JMJD6, CCND3, ZFPM2, BIK, UBP1, PRP4K, MYBL1, MMP1, TSC2, LRRC15, CBX6, HIRA, DNAJA1

Decreased expression (249):
RPS4Y1, EIF1AY, KDM5D, CDCA4, OXA1L, COG7, GAPDH, ASCL1, CXCL14, ALDH1A2, PUF60, FABP7, MATN2, PCOLCE2, MSX1, TIMM22, DDX3Y, AKAP8, COL9A3, ESD, TAF9B, AOC1, JPT2, FCGBP, NEBL,
DIRAS3, MGP, WFDC2, LAPTM5, WASHC4, SCRG1, PTPRN2, EEF1D, TMEM176A, RUBCNL, SLC47A1, NES, ZDHHC6, ADK, TANK, NUDT21, LTA4H, SERPINA3, FERMT1, DLK1, NPC2, ID1, RPA3, SIRT3, ID3,
NAT1, SKP1, ANG, CNOT4, SELENOW, AP3S1, F3, PTN, ARL3, ICAM2, SFTPB, IFT52, RBBP4, HMGB2, NKX2-1, CDKN1B, LGALS3, RNASE1, SELENOP, NSL1, LITAF, BEX1, ABAT, FABP1, EFEMP1,
ACAT2, GAP43, CDO1, PADI2, ERG28, HSD17B12, GABRP, CASP10, MAGT1, PRDX3, MAP2K6, ADH5, GINS2, OLFM1, RCBTB2, SCN3A, PTPRD, TMEM38B, ZFP36L2, SYNM, APOC2, POLE2, IFITM2, SPA17, A2M,
PTPRZ1, COMMD10, CHEK1, CRLF1, CETN2, SCGB1A1, ATP1A2, USP9Y, DNMBP, DPYD, MYB, BBOX1, ERGIC3, PELI2, ADIRF, LGALS13, PSMD10, OLFM4, PMP2, FXYD6, FTO, THYN1, GPM6B, GCA, NAALAD2,
ALOX5AP, LGALS1, ATRAID, WIF1, SNRPB, PEX2, PER2, PDCD4, IFT57, YWHAZ, SUMO3, PLPBP, AQP4, DHTKD1, NOVA1, TUBB2A, RBMX, PXMP2, FHL1, RPS25, EMP2, CPM, MYO5C, DAZAP2, KRT5,
MLF1, SFTPA2, GATC, KHDRBS3, HNMT, FBLN5, PHYH, IRX5, CLMN, SDHAF3, ACTB, NR2F2, GPC4, PROM1, HMGB1, AGA, LEPR, VBP1, ATP5F1C, RNASET2, MUC4, SPRED2, RPP30, BPIFA1, SLC25A3,
COMMD9, SATB2, SQLE, TAGLN2, SRC, FLI1, TCTN3, SPINT2, LIPT1, TARBP1, LAGE3, FAR2, UQCRC2, GPR183, BZW1, NTRK2, TLR4, PPP2R2B, IL10RB, HAUS4, PAMR1, PENK, SDC2, SIVA1, PCYOX1,
FBN2, NOX1, ME2, SLC16A4, DNTT, ABCG2, TXNIP, FAM171A1, ENPP4, BDH2, IL15, PGAP1, SNRPG, POLR2D, PLCE1, RAD54B, CLCA1, IL17RB, DNALI1, PFDN5, NXPE3, DMAC2L, TMEM255A, LILRA2, PTMA,
CLEC5A, RBM3, C1orf54, PSMB3, EPHB2, HMGB3, CHEK2, AP4S1, PBK, HADHA, MBIP, ICAM3, PPA2, L1TD1, FOXG1, SLC39A4, GEMIN2, TFCP2L1, TOX, GFAP, ACOX2, SMAGP, DZIP1, PDE4D

Gene list: NDFIP2
Nedd4 family interacting protein 2.  (NCBI Entrez Gene Database, 54602)
Link: https://ncbi.nlm.nih.gov/gene/54602
